# BW-180C

Organism: Homo sapiens
Source: Harmonizome dataset LINCS L1000 CMAP Chemical Perturbation Consensus Signatures
Set type: small molecule perturbation
Association: gene-small molecule associations by differential expression of gene following small molecule perturbation
Measurement: gene expression by L1000 assay

Increased expression (1):
- CD40 (CD40 molecule)

Decreased expression (2):
- CASP10 (caspase 10)
- PDZK1IP1 (PDZK1 interacting protein 1)
